Usages Slow Rates Flp-In-293 GSE141375 1
Homo sapiens, Enrichr library RNAseq Automatic GEO Signatures Human

Study: GSE141375
Set type: genes differentially expressed between conditions of a GEO RNA-seq study

Up-regulated or higher (250):
LRRC36, DNAJC14, MTRNR2L11, CA5A, SLU7, ZNF826P, EMC3-AS1, POLR2L, PRRG3, CREM, FBXO48, TOB2, NXF1, ZNF701, EIF5AL1, RP11-286N22.8, ZNF26, PTGIR, TNRC6C, MTND2P28, ACTN4, ADA2, CENPQ, RP11-43F13.1, CBX4,
U47924.6, FHIT, CYB5D2, TAPBP, ATP5F1E, ZNF585A, DNAJC25, TMBIM6, FAM221A, RP4-701O16.5, H2BC26, PRELID1, GNAS, ARPC5L, ATF3, SLC11A1, PIK3R3, MT-CO1, RYR2, AXL, YIPF4, ZNF556, MT-ND1, MT-CO2, TMX4,
RNF168, TAF13, DUSP28, FNTA, METTL21A, TTPAL, RPS19, CRNKL1, UTP11, RPL39, RP11-216M21.1, COXFA4, MTRNR2L12, EP400P1, ZNF382, IRGQ, NDUFA7, HGS, GMFG, ATAD3C, RUNDC3A, RPLP1, MXRA7, NABP1, IER5L,
RASA4, ZNFX1, C5orf63, ZNF3, SDC3, FGFR1OP2, MTRNR2L6, LAT2, CALM3, MYH15, INMT, PPM1D, PLPP2, BUB3, INTS11, CCL5, KCNJ3, OSER1, BTG3, GPR85, WNT7B, RSRP1, PLCG2, CLN5, TMEM91,
KCTD10, ZRSR2P1, SBF2, MT-ND4, PLK2, EMC10, PCDHA9, IGHVII-30-43, ZNF850, CTD-3088G3.8, CENPU, NMNAT1, U2AF1, ZNF425, ZNF385D, ELOB, CFAP43, ZBTB43, DSTN, MTRNR2L1, FDXACB1, ZNF561, BPGM, TNFRSF10D, ZNF789,
MAFG, PHLDA2, MT-CO3, CCNL2, MT-ND4L, HIC2, XPNPEP3, KCNMB1, SCAND2P, TNFSF13B, ZP3, ATOX1, RP11-331G2.6, SPG7, WDR74, KLLN, ALDH1L1, SPTY2D1, MCOLN1, DNMT3A, C5AR2, FBXW7, HLA-DQA1, HINFP, STMP1,
PNMA8A, COX6B1, KLRD1, LIN52, ZNF492, NANOG, HBEGF, NSUN6, MTND5P11, JOSD1, TBCC, ZNF654, SESN2, ZNF224, RNF114, TRIM72, PDGFA, MEFV, BCCIP, PGBD4, H4C15, VPS37B, UBA52, MED29, CTC1,
EID2B, CDKL5, STX16, TBC1D7, MTRNR2L10, NOA1, SNIP1, MT-ND3, ID2, RIC8B, KRABD2, PLPBP, ZBED8L, PDPK1, H4C9, MTND4P12, MT-ND5, TAF3, ZNF525, SMIM14, USP49, STC1, CREBRF, RP11-113I24.1, ATP5MF,
SULT1B1, ACTR3B, GPATCH2L, MT-CYB, MT-ND6, RAB22A, LRTM3, ADAMTS4, ZMAT2, CST3, HMGCL, MT-ND2, ZNF468, KANK2, RPL18A, RWDD2B, PTPN1, HEXIM1, RAB4B, AKAP17A, INPP5K, CXADR, DNAJB6, MTATP6P1, SPATA2,
RP11-44M6.3, MLEC, LCA5L, MTCO1P12, ZNF665, KCTD9, NAPB, ZBTB8B, TRIM22, ZNF550, ATG12, C15orf40, CFL1, MT-ATP6, TMEM184A, CCDC200, RNF125, VDR, MTRNR2L4, MAFF, CYB561A3, IRF1, MGRN1, MTF1, ZNF835

Down-regulated or lower (250):
ACSL3, ZCCHC2, SEMA6A, CEP290, MET, CBX1, RAB3IP, PCDH7, NIN, ITPR2, LAMB1, TUBB, SLTM, TDG, IRS4, C15orf61, SETD5, FZD3, NASP, HNRNPA3, TCF4, IBTK, HECTD1, NOL11, SYNCRIP,
NR2F2, PTGES3, TARS1, HNRNPA1, IPO7, SPAG9, TCOF1, CHD1, MCM3, WRN, SMCHD1, NCAM1, SMARCA1, TOP2B, TUBB2B, PDS5B, MTREX, HNRNPDL, FOXC1, COIL, SLC38A1, DSC3, CCT2, TPD52, CAST,
LDHA, HOXA13, SATB1, HLTF, SSBP1, ZWILCH, CPSF2, NEFL, G2E3, MACF1, SNRPF, HDDC2, SLFN11, USP14, BUB1B, RALGAPA1, MIS18BP1, PRRC2C, RANBP2, TIPRL, ING3, VEZT, MDN1, SASS6, TRIM59,
PPP1R9A, CDCA7L, PWP1, ARHGAP11A, KLHL9, RAD50, ATXN7L3B, RIOK1, SETD6, PRPF38B, LONRF2, MAP1B, SKIC3, KPNB1, BRCA1, SSX2IP, PMPCB, SOX4, BMS1, MSRB3, NEMF, NFIA, RPAP3, UBE2R2, ZCRB1,
MARCKS, UTP20, MPHOSPH6, NSRP1, LARP1, H1-4, ZNF608, BTF3L4, HMGA2, SPART, CDK12, SERBP1, PUM1, SLIT2, NPEPPS, RBMX, TPR, PAIP1, SMARCE1, USP9X, ATP2B1, MTCH2, SMC4, HSPA8, PTPN13,
TCERG1, ZNF711, EIF2S2, HNRNPR, DEK, MSH6, DYNC1I2, KTN1, SNRPD1, HNRNPU, SMARCA2, LARP7, IDH3A, MBD2, ATP11C, VIM, EEA1, ZNF503, LIG3, SMARCA5, GK, BRD7, NFIC, ACTR6, UBA2,
ZNF33A, CSRP2, LARS1, HNRNPA2B1, SNRPG, PUM3, NMT1, SFXN4, ANP32B, WASHC4, IGF2BP1, SLC6A15, DST, CDC27, STRBP, ADAMTS1, USP34, CDH2, RIF1, SMC3, NUP133, UTRN, ROCK1, GMPS, NIBAN1,
MYO1B, MTDH, VAPA, PRIM1, VCAN, DKC1, NUCKS1, AKAP9, YEATS4, AK6, SHTN1, NGDN, CEP83, HNRNPD, ZNF618, PTMA, DROSHA, AARS1, NAA15, EXOC6, PBX1, NEDD1, MRPL22, FRA10AC1, PSIP1,
EPHA7, ALDH3A2, XPOT, DTNA, KIF20B, SLK, SPTBN1, PRKAA2, SMARCA4, CNOT7, EIF2AK2, HSPA4L, UACA, INTS13, SUZ12, UTP18, TOP2A, OPA1, PAWR, QKI, IQGAP2, UBE2J1, POU3F2, TMPO, SRI,
LSM14A, IWS1, VPS72, PSMG1, HOXA5, ASPM, PRMT2, CSE1L, ECPAS, VPS13A, PCM1, H1-2, HOOK1, SRSF3, ROCK2, NF1, PSMD11, CAND1, HELLS, CHMP2B, KCTD12, MID1, ALCAM, HMGXB4, SRSF1
